Organism: Homo sapiens
Source: Enrichr library LINCS L1000 Chem Pert
Set type: genes differentially expressed after treatment with a drug or compound
Resource: https://clue.io/

Up-regulated or higher (84):
- ENSA (endosulfine alpha)
- STAMBP (STAM binding protein)
- GGCX (gamma-glutamyl carboxylase)
- AVEN (apoptosis and caspase activation inhibitor)
- ARID4B (AT-rich interaction domain 4B)
- CLDN18 (claudin 18)
- IL22RA1 (interleukin 22 receptor subunit alpha 1)
- YIF1B (Yip1 interacting factor homolog B, membrane trafficking protein)
- PTK2B (protein tyrosine kinase 2 beta)
- KIF22 (kinesin family member 22)
- ABR (ABR activator of RhoGEF and GTPase)
- BCL6 (BCL6 transcription repressor)
- OLFML2B (olfactomedin like 2B)
- KRT84 (keratin 84)
- CNOT3 (CCR4-NOT transcription complex subunit 3)
- TNFAIP8 (TNF alpha induced protein 8)
- PAPPA2 (pappalysin 2)
- CYLD (CYLD lysine 63 deubiquitinase)
- ITPR3 (inositol 1,4,5-trisphosphate receptor type 3)
- PRKX (protein kinase cAMP-dependent X-linked catalytic subunit)
- DNAJC6 (DnaJ heat shock protein family (Hsp40) member C6)
- MIA2 (MIA SH3 domain ER export factor 2)
- IFI44L (interferon induced protein 44 like)
- DBH (dopamine beta-hydroxylase)
- CEP72 (centrosomal protein 72)
- FAM163A (family with sequence similarity 163 member A)
- RETREG2 (reticulophagy regulator family member 2)
- CDC14A (cell division cycle 14A)
- ZNF586 (zinc finger protein 586)
- KCNMA1 (potassium calcium-activated channel subfamily M alpha 1)
- ACOX3 (acyl-CoA oxidase 3, pristanoyl)
- TERF1 (telomeric repeat binding factor 1)
- ASPH (aspartate beta-hydroxylase)
- ID2 (inhibitor of DNA binding 2)
- NOX1 (NADPH oxidase 1)
- ANXA2P2 (annexin A2 pseudogene 2)
- RGS9 (regulator of G protein signaling 9)
- EIF3M (eukaryotic translation initiation factor 3 subunit M)
- SNAP25 (synaptosome associated protein 25)
- RADX (RPA1 related single stranded DNA binding protein, X-linked)
- CNMD (chondromodulin)
- IPO9 (importin 9)
- CAPN10 (calpain 10)
- JUN (Jun proto-oncogene, AP-1 transcription factor subunit)
- HTR2C (5-hydroxytryptamine receptor 2C)
- ANK2 (ankyrin 2)
- DTX2 (deltex E3 ubiquitin ligase 2)
- ACSL1 (acyl-CoA synthetase long chain family member 1)
- TMEM132A (transmembrane protein 132A)
- HTR3A (5-hydroxytryptamine receptor 3A)
- CLU (clusterin)
- CTRB2 (chymotrypsinogen B2)
- CCND1 (cyclin D1)
- CD53 (CD53 molecule)
- ANGEL2 (angel homolog 2)
- NTRK2 (neurotrophic receptor tyrosine kinase 2)
- APAF1 (apoptotic peptidase activating factor 1)
- KRT5 (keratin 5)
- IPPK (inositol-pentakisphosphate 2-kinase)
- BCR (BCR activator of RhoGEF and GTPase)
- NAV2 (neuron navigator 2)
- AGRN (agrin)
- PRR14 (proline rich 14)
- CD55 (CD55 molecule (Cromer blood group))
- PLXNA1 (plexin A1)
- PLA2G2E (phospholipase A2 group IIE)
- TANC2 (tetratricopeptide repeat, ankyrin repeat and coiled-coil containing 2)
- CNOT8 (CCR4-NOT transcription complex subunit 8)
- KAT8 (lysine acetyltransferase 8)
- TALDO1 (transaldolase 1)
- FUBP1 (far upstream element binding protein 1)
- ZNF329 (zinc finger protein 329)
- CCDC91 (coiled-coil domain containing 91)
- PRR16 (proline rich 16)
- PPIA (peptidylprolyl isomerase A)
- CEP68 (centrosomal protein 68)
- CCDC25 (coiled-coil domain containing 25)
- DHRS2 (dehydrogenase/reductase 2)
- ANXA2P1 (annexin A2 pseudogene 1)
- ARID1A (AT-rich interaction domain 1A)
- ACADL (acyl-CoA dehydrogenase long chain)
- SEC63 (SEC63 protein translocation regulator)
- PPFIBP2 (PPFIB scaffold protein 2)
- EBNA1BP2 (EBNA1 binding protein 2)

Down-regulated or lower (15):
UTP25 PRKACA CRB1 TMEM258 CASQ2 BNC2 ABCA1 ADAP2 SPAG7 AKR1A1 EPHB2 NPC1 FN1 ZNF91 HEMK1

Set: CPD001 PC3 24H-idoxuridine-10.0
